# POLR3E

Organism: Homo sapiens
Source: CM4AI KOLF21J CRISPRi Gene Perturbation Atlas, Harmonizome

Up-regulated genes (203):
ABCA12, ABCA8, ABHD15, ABLIM3, ACTA2, ACTR3C, ACVRL1, ADAM2, ADAM29, ADRA1B, ALOX5AP, ANKRD34A, ARHGAP31, ARHGEF25, ASB17, ASPA, BIN2, BTLA, BTN1A1, C11orf98, C3orf70, C7orf57, CACNA1F, CAP1, CCR3,
CD34, CD48, CEMP1, CFHR4, CHADL, CHUK, CIMIP2A, CKAP5, CLEC1A, CNTFR, CNTN6, COMP, CRYGN, CSTL1, DBX2, DCST1, DNAH2, DNASE1L2, DOK2, DPRX, DR1, EPB41L5, ETV7, F5, FAM209A,
FAM209B, FAM229A, FAM240C, FCRL5, FGD2, FGD4, FGF21, FGF4, FHIT, FOXQ1, FSHR, GABRG1, GALNT13, GALNT3, GCM2, GCNT7, GDF6, GDPD3, GGTA1, GH1, GLUD2, GNA15, GOLGA6L10, GPR179, GPR21,
GPRC5D, GRIK4, GSTT2, GYS2, HAUS1, HEPN1, HIBCH, HMBOX1, HMCN1, HSD17B13, IL9R, IRF8, IRS2, ITGB2, KCNA2, KCNF1, KCNH5, KCNK7, KLHDC7A, KLK11, KRTAP10-4, KRTAP10-5, LBHD2, LILRB3, LOC122526780,
LTB, LYPD5, MAGEA2, MAP6, MDGA1, MIX23, MRGPRX3, MS4A5, MTPAP, MUC16, MYOM3, NCAPD3, NCF1, NCKAP5L, NHLRC1, NOS1, NPEPPS, NPHS2, NPIPA9, NPIPB15, NPR3, NTRK2, NUDT16, NUGGC, NUTM2B,
OLAH, OR10G3, OR14A2, OXT, P2RY8, PCDHA5, PCDHGB1, PCDHGB2, PCP2, PDZRN4, PHC3, PITRM1, PITX2, PKD2L2, PLA2G5, PLVAP, PNMA5, POC1B-DUSP6, PROX2, PRPF6, PRR22, PRSS50, PTGER4, PWWP3B, RAB44,
RHAG, RHOV, RSPH6A, RUNDC1, RUNX3, SH3TC1, SLC10A6, SLC24A5, SLC30A8, SLC46A2, SMIM23, SNX31, SPATS1, SPDYE4, SPDYE9, SPOCK2, SRA1, STAB1, STEEP1, STRADA, SYCP1, SYT15, TBX20, TBX22, TEX29,
TGM6, TMEM132E, TMEM233, TMEM258, TMEM270, TMOD4, TNFSF10, TRIM71, TSC22D1, TSR1, TTBK1, TTC12, TTLL10, TUBB8, UGT1A8, UNC93A, USP25, VCX3B, VWA3A, WDR93, WDR97, WNT11, XRRA1, XYLT1, ZNF441,
ZNF451, ZNF70, ZNF768
